Organism: Homo sapiens
Source: Harmonizome dataset Tahoe Therapeutics Tahoe 100M Perturbation Atlas
Set type: drug perturbation
Association: gene-drug perturbation associations by differential expression of gene following drug perturbation
Measurement: gene expression by RNA-seq

Increased expression (100):
- HSP90B1 (heat shock protein 90 beta family member 1)
- GOLGA4 (golgin A4)
- P4HB (prolyl 4-hydroxylase subunit beta)
- FTL (ferritin light chain)
- TMF1 (TATA element modulatory factor 1)
- TMTC2 (transmembrane O-mannosyltransferase targeting cadherins 2)
- PNISR (PNN interacting serine and arginine rich protein)
- DSCAM (DS cell adhesion molecule)
- AKAP9 (A-kinase anchoring protein 9)
- TXNRD1 (thioredoxin reductase 1)
- LRBA (LPS responsive beige-like anchor protein)
- TMEM41B (transmembrane protein 41B)
- DDIT4 (DNA damage inducible transcript 4)
- CSNK1A1 (casein kinase 1 alpha 1)
- FTH1 (ferritin heavy chain 1)
- SRSF11 (serine and arginine rich splicing factor 11)
- MORF4L2 (mortality factor 4 like 2)
- ANKRD12 (ankyrin repeat domain 12)
- MON2 (MON2 regulator of endosome-to-Golgi trafficking)
- ARL6IP1 (ARL6 interacting reticulophagy regulator 1)
- MINDY2 (MINDY lysine 48 deubiquitinase 2)
- KMT2E (lysine methyltransferase 2E (inactive))
- SRP54 (signal recognition particle 54)
- PDIA3 (protein disulfide isomerase family A member 3)
- TNFRSF10B (TNF receptor superfamily member 10b)
- LUC7L3 (LUC7 like 3 pre-mRNA splicing factor)
- NUP58 (nucleoporin 58)
- GFPT1 (glutamine--fructose-6-phosphate transaminase 1)
- MATR3 (matrin 3)
- RLF (RLF zinc finger)
- PRKRIP1 (PRKR interacting protein 1)
- ACBD3 (acyl-CoA binding domain containing 3)
- TTC3 (tetratricopeptide repeat domain 3)
- ZNF292 (zinc finger protein 292)
- HMGB2 (high mobility group box 2)
- TOP2A (DNA topoisomerase II alpha)
- CSDE1 (cold shock domain containing E1)
- SLC7A11 (solute carrier family 7 member 11)
- ROCK1 (Rho associated coiled-coil containing protein kinase 1)
- SFXN1 (sideroflexin 1)
- MTHFD2 (methylenetetrahydrofolate dehydrogenase (NADP+ dependent) 2, methenyltetrahydrofolate cyclohydrolase)
- ARL5B (ARF like GTPase 5B)
- KDELR1 (KDEL endoplasmic reticulum protein retention receptor 1)
- KIF5B (kinesin family member 5B)
- KDM2A (lysine demethylase 2A)
- EIF2S2 (eukaryotic translation initiation factor 2 subunit beta)
- MBD5 (methyl-CpG binding domain protein 5)
- OGA (O-GlcNAcase)
- KMT2C (lysine methyltransferase 2C)
- PLAUR (plasminogen activator, urokinase receptor)
- EPRS1 (glutamyl-prolyl-tRNA synthetase 1)
- PRRC2C (proline rich coiled-coil 2C)
- SQSTM1 (sequestosome 1)
- RAB6A (RAB6A, member RAS oncogene family)
- GOLGA2 (golgin A2)
- RARS1 (arginyl-tRNA synthetase 1)
- COPB1 (coat protein complex I subunit beta 1)
- GPBP1 (GC-rich promoter binding protein 1)
- TNKS (tankyrase)
- NQO1 (NAD(P)H quinone dehydrogenase 1)
- CDK19 (cyclin dependent kinase 19)
- RABGEF1 (RAB guanine nucleotide exchange factor 1)
- TMEM87A (transmembrane protein 87A)
- USP37 (ubiquitin specific peptidase 37)
- NPM1 (nucleophosmin 1)
- MSMO1 (methylsterol monooxygenase 1)
- BRWD3 (bromodomain and WD repeat domain containing 3)
- UBE2D3 (ubiquitin conjugating enzyme E2 D3)
- JMJD1C (jumonji domain containing 1C)
- RBBP6 (RB binding protein 6, ubiquitin ligase)
- BABAM2 (BRISC and BRCA1 A complex member 2)
- WDR26 (WD repeat domain 26)
- BIRC6 (baculoviral IAP repeat containing 6)
- SON (SON DNA and RNA binding protein)
- METTL15 (methyltransferase 15, mitochondrial 12S rRNA N4-cytidine)
- CTDSPL2 (CTD small phosphatase like 2)
- RPL17-C18orf32 (RPL17-C18orf32 readthrough)
- RBM25 (RNA binding motif protein 25)
- SETD2 (SET domain containing 2, histone lysine methyltransferase)
- ZNF654 (zinc finger protein 654)
- CCDC186 (coiled-coil domain containing 186)
- SUCO (SUN domain containing ossification factor)
- HYOU1 (hypoxia up-regulated 1)
- WDFY3 (WD repeat and FYVE domain containing 3)
- TMED2 (transmembrane p24 trafficking protein 2)
- STRN3 (striatin 3)
- FAM117B (family with sequence similarity 117 member B)
- RPS2 (ribosomal protein S2)
- YME1L1 (YME1 like 1 ATPase)
- RC3H1 (ring finger and CCCH-type domains 1)
- ZFAND3 (zinc finger AN1-type containing 3)
- UBR3 (ubiquitin protein ligase E3 component n-recognin 3)
- CD46 (CD46 molecule)
- SMC4 (structural maintenance of chromosomes 4)
- PHF3 (PHD finger protein 3)
- UFL1 (UFM1 specific ligase 1)
- PCM1 (pericentriolar material 1)
- ASPM (assembly factor for spindle microtubules)
- TMEM39A (transmembrane protein 39A)
- TMEM14B (transmembrane protein 14B)

Decreased expression (100):
- AHNAK (AHNAK nucleoprotein)
- FAT1 (FAT atypical cadherin 1)
- NDRG1 (N-myc downstream regulated 1)
- HSP90AA1 (heat shock protein 90 alpha family class A member 1)
- GAPDH (glyceraldehyde-3-phosphate dehydrogenase)
- PTMA (prothymosin alpha)
- TMSB10 (thymosin beta 10)
- PKM (pyruvate kinase M1/2)
- UBC (ubiquitin C)
- HNRNPA2B1 (heterogeneous nuclear ribonucleoprotein A2/B1)
- KRT8 (keratin 8)
- ASPH (aspartate beta-hydroxylase)
- INTS6 (integrator complex subunit 6)
- GBE1 (1,4-alpha-glucan branching enzyme 1)
- ERRFI1 (ERBB receptor feedback inhibitor 1)
- LOC112694756 (uncharaterized LOC112694756)
- ACTG1 (actin gamma 1)
- POTEF (POTE ankyrin domain family member F)
- SERINC5 (serine incorporator 5)
- ENO1 (enolase 1)
- SLC2A3 (solute carrier family 2 member 3)
- PHLDA1 (pleckstrin homology like domain family A member 1)
- TBC1D22A (TBC1 domain family member 22A)
- EGFR (epidermal growth factor receptor)
- MCL1 (MCL1 apoptosis regulator, BCL2 family member)
- SPTAN1 (spectrin alpha, non-erythrocytic 1)
- S100A10 (S100 calcium binding protein A10)
- CTBP2 (C-terminal binding protein 2)
- FHIT (fragile histidine triad diadenosine triphosphatase)
- SDC4 (syndecan 4)
- WWOX (WW domain containing oxidoreductase)
- MYH9 (myosin heavy chain 9)
- SLC5A3 (solute carrier family 5 member 3)
- PGK1 (phosphoglycerate kinase 1)
- KRT18 (keratin 18)
- MGAT5 (alpha-1,6-mannosylglycoprotein 6-beta-N-acetylglucosaminyltransferase)
- CCND1 (cyclin D1)
- RPL4 (ribosomal protein L4)
- RPS27A (ribosomal protein S27a)
- DCBLD2 (discoidin, CUB and LCCL domain containing 2)
- SLC38A2 (solute carrier family 38 member 2)
- FUS (FUS DNA/RNA binding protein)
- CEMIP2 (cell migration inducing hyaluronidase 2)
- MSI2 (musashi RNA binding protein 2)
- SLCO1B3-SLCO1B7 (SLCO1B3-SLCO1B7 readthrough)
- DDX5 (DEAD-box helicase 5)
- SLC2A1 (solute carrier family 2 member 1)
- PRKDC (protein kinase, DNA-activated, catalytic subunit)
- GMDS (GDP-mannose 4,6-dehydratase)
- H1-0 (H1.0 linker histone)
- MRPS6 (mitochondrial ribosomal protein S6)
- TUBB (tubulin beta class I)
- PATJ (PATJ crumbs cell polarity complex component)
- VCL (vinculin)
- LRRC23 (leucine rich repeat containing 23)
- PABPC1 (poly(A) binding protein cytoplasmic 1)
- RPL35A (ribosomal protein L35a)
- ACTN4 (actinin alpha 4)
- KDM4B (lysine demethylase 4B)
- HMGA2 (high mobility group AT-hook 2)
- ITGB4 (integrin subunit beta 4)
- CDCP1 (CUB domain containing protein 1)
- UBE2E2 (ubiquitin conjugating enzyme E2 E2)
- TGFB1 (transforming growth factor beta 1)
- LPP (LIM domain containing preferred translocation partner in lipoma)
- SLC12A2 (solute carrier family 12 member 2)
- EGR1 (early growth response 1)
- HSPH1 (heat shock protein family H (Hsp110) member 1)
- AGAP1 (ArfGAP with GTPase domain, ankyrin repeat and PH domain 1)
- VTI1A (vesicle transport through interaction with t-SNAREs 1A)
- TUBA1B (tubulin alpha 1b)
- HMGB1 (high mobility group box 1)
- GPC5 (glypican 5)
- CADPS (calcium dependent secretion activator)
- RPS11 (ribosomal protein S11)
- CANX (calnexin)
- PFKFB3 (6-phosphofructo-2-kinase/fructose-2,6-biphosphatase 3)
- RPS15 (ribosomal protein S15)
- CD55 (CD55 molecule (Cromer blood group))
- DPYSL2 (dihydropyrimidinase like 2)
- DEK (DEK proto-oncogene)
- RRM2 (ribonucleotide reductase regulatory subunit M2)
- HSPA5 (heat shock protein family A (Hsp70) member 5)
- MACF1 (microtubule actin crosslinking factor 1)
- GNPDA1 (glucosamine-6-phosphate deaminase 1)
- ATP1A4 (ATPase Na+/K+ transporting subunit alpha 4)
- TPM4 (tropomyosin 4)
- ATP2A2 (ATPase sarcoplasmic/endoplasmic reticulum Ca2+ transporting 2)
- TPI1 (triosephosphate isomerase 1)
- DENND1A (DENN domain containing 1A)
- PDIA4 (protein disulfide isomerase family A member 4)
- EIF4A2 (eukaryotic translation initiation factor 4A2)
- KLHL29 (kelch like family member 29)
- HELLS (helicase, lymphoid specific)
- SPDYA (speedy/RINGO cell cycle regulator family member A)
- RCC1 (regulator of chromosome condensation 1)
- HOMER1 (homer scaffold protein 1)
- FAM107B (family with sequence similarity 107 member B)
- RCOR1 (REST corepressor 1)
- IGFBP4 (insulin like growth factor binding protein 4)

Gene list: Canagliflozin (hemihydrate)_HCT15
Canagliflozin (hemihydrate) perturbation in HCT15 cell line (Tahoe Therapeutics)
